Organism: Homo sapiens
Source: CM4AI KOLF21J CRISPRi Gene Perturbation Atlas, Harmonizome

Up-regulated genes (247):
ACKR3, ACP3, ADAM21, ADAP2, AGAP9, AGT, AIPL1, AKR7A3, ALG14, ALOXE3, ANKUB1, AP3B1, ARGFX, ARHGAP15, ARMH4, ARSH, ATG7, ATOSB, ATP13A4, BAHCC1, BBS5, BDKRB2, BGN, BTG4, C10orf90,
CACUL1, CADM2, CAPN8, CCDC170, CCNI2, CD226, CD300LG, CD68, CDH10, CDH17, CIMAP1B, CIT, CLDN20, CLEC18B, CLEC4C, CLPP, CLSTN2, CLUL1, CNP, CORT, CPA2, CPHXL2, CPSF4L, CPSF6, CRB3,
CROCC2, CRYBA1, CRYBA4, CSNK2A2IP, CXCL14, CYP19A1, DDX43, DEFB123, DIRAS2, DMP1, DNAJB13, DRP2, DUSP10, DUSP15, DYNAP, EBLN1, ECHDC2, EFCAB3, EOMES, ERVFRD-1, ERVMER34-1, F11, F5, FADS6, FAIM2,
FAM131C, FAM228A, FAM25G, FGF7, FMNL1, FMO1, FUT3, FZD1, GALP, GATA5, GH2, GMFG, GOLGA7B, GPR87, GPRC5D, GREP1, H3-7, HAMP, HAO2, HCST, HMGCS2, HSF5, HSPA6, IGFL2, IGFL4,
IL5, IL5RA, IQCN, ITIH1, IZUMO1, KCNA1, KCNE2, KCNK13, KCTD11, KCTD12, KHDC3L, KLHDC1, KLHL34, KLK2, KRTAP13-4, LCN1, LCNL1, LGSN, LHFPL2, LOC124902436, LPA, LPXN, LRRC24, LRRC56, LY9,
LYZ, MAGEA4, MALL, MBTD1, MDFIC2, MED28, MMP12, MRPS27, MRPS7, MXD3, MYCBP, MYF6, MYOM3, NELL1, NFAM1, NFE2, NKAIN2, NLRP13, NLRP6, NOXO1, NPFFR1, NPY2R, NR4A3, NSUN2, NUMBL,
NYX, OR11G2, OR2A1, OR2AG1, OR6B1, OR8A1, OSR2, OVGP1, PADI1, PCDHB12, PCDHGA3, PCDHGB1, PCDHGB3, PDZD9, PHLDA1, PHOSPHO1, PHOX2A, PIK3R6, PLB1, PLCD4, PLGLB2, PLK5, PLS1, PON3, PPIL4,
PPP1R14C, PPP1R3A, PROZ, PRR22, PTGDR, PTGFR, RAB21, RAB5A, RAG2, RELA, RGS11, RHBDD1, RHOXF2, RNASE1, RNF17, S100A1, SC5D, SCG2, SCGB1A1, SCN3B, SELP, SEMA3A, SERF1A, SFTA2, SFTPB,
SLA, SLC1A2, SLC22A16, SLC23A3, SLC25A45, SLC2A2, SLC2A7, SLC35G6, SLC6A20, SLC7A1, SLC7A4, SNPH, SPACA9, SPDYE6, SPEGNB, SPRR2B, STAP1, STK38, STRBP, TAPBP, TBC1D21, THBD, TMEM121, TMEM86A, TMIE,
TSHZ1, TSPAN32, TSPAN8, TSSK4, TYW5, UBE2V2, UCP1, VSX2, VWF, WFDC13, WFDC6, ZACN, ZAN, ZAP70, ZBTB41, ZC3H6, ZMYND8, ZNF324, ZNF549, ZNF804A, ZNF92, ZP1

Silenced gene: TRIM14
